# BRD-A97674275_-666_MCF7_6.0_h_10.0_um

Organism: Homo sapiens
Source: Harmonizome dataset LINCS L1000 CMAP Signatures of Differentially Expressed Genes for Small Molecules
Set type: small molecule perturbation
Association: gene-small molecule associations by differential expression of gene following small molecule perturbation
Measurement: gene expression by L1000 assay

Increased expression (11):
- CFD (complement factor D)
- FGFR3 (fibroblast growth factor receptor 3)
- CD24 (CD24 molecule)
- SPINK1 (serine peptidase inhibitor Kazal type 1)
- TXNDC9 (thioredoxin domain containing 9)
- PAEP (progestagen associated endometrial protein)
- DCN (decorin)
- COX7A1 (cytochrome c oxidase subunit 7A1)
- MYRF (myelin regulatory factor)
- THBS1 (thrombospondin 1)
- GJA1 (gap junction protein alpha 1)

Decreased expression (10):
SLC27A2, TFPI, TNC, GCLC, NPY, TCIM, RAD23B, CXCL8, AKAP12, DHRS2
